# niflumic acid-7430

Organism: Homo sapiens
Source: Harmonizome dataset CMAP Signatures of Differentially Expressed Genes for Small Molecules
Set type: small molecule perturbation
Association: gene-small molecule associations by differential expression of gene following small molecule perturbation
Measurement: gene expression by microarray

Increased expression (99):
ABCC4, AKAP17A, ALDH4A1, ASAP1-IT1, ASPHD1, ATOSB, ATP2A3, ATP6V1C1, BBS9, BCL11B, BMP1, BMP4, C2CD2L, CD6, CEACAM3, CFAP410, COL1A1, COQ7, CUL2, CYP1A1, CYP1B1, DST, DSTYK, DUSP10, EED,
EHMT1, EPHA3, FADS3, FBLN1, FBXL2, FEZ1, FGFR4, FHL1, FLOT1, GMEB1, GRK5, GRTP1, GSTCD, HAUS5, HCFC1, HMOX1, IFITM1, IL4R, IPO9, IRF6, KCNF1, KCNMB3, KCNN1, KDM6A, KLHL26,
LOC399491, LONP2, LPCAT4, LRRFIP1, LUZP1, MAPK14, NAB2, NDRG4, NF2, NOP14-AS1, NR1D2, NR4A1, OGFR, OTUD3, PDLIM7, PIK3IP1, PLCG2, PLIN2, PLPP3, PTPN21, RAB3IL1, RARA, RND2, RPS4Y1, SASH1,
SCAPER, SLC24A3, SLC35C1, SLC7A1, SLC7A11, SLC8B1, SMR3A, SOS2, SRC, STK17B, STS, STX7, TBC1D13, TESK2, TNFAIP8, TOP3B, USB1, VAC14, VASH1, YIF1B, ZER1, ZNF609, ZSCAN12, ZZEF1

Decreased expression (98):
THRAP3, COBL, NUP62CL, FGD6, RPH3AL, NINL, FPGS, GCNT1, PCDHB3, SMYD5, EDC3, CLUHP3, GPATCH3, PTPN6, HOXC10, ABCA11P, HIRIP3, SPSB1, IMPACT, RHOBTB1, CDK3, FBXL4, CGA, INCENP, RFNG,
PTDSS2, NPY5R, H4C4, KRT13, ZC3H3, GAN, GPRASP1, SIRT6, EPPK1, PAFAH1B2, RAPGEF6, FBXO31, LAMB2, SKA1, MFHAS1, FA2H, GJA1, AP1G2, TRPM4, DEAF1, TFAP4, TUBA3C, SH2B3, PTPN13, PAN2,
GARRE1, CASP3, ZNHIT2, PDLIM2, PGM1, PUS7L, SMPDL3B, CTSV, ZCCHC2, BLOC1S1, PARD6A, MACO1, FAM86C1P, NECAB3, PEX26, C1orf159, PRKRIP1, LHX1, TSC22D4, PLEKHO1, LHPP, PROCR, THOP1, ZSCAN26, LIN7B,
TSPAN14, RNF123, ALPK1, OGFRL1, BCAS1, BACE1, GRB7, GNL3LP1, IPO8, CRIM1, MTARC1, CTSK, SLC25A23, CORO1A, CCDC88C, CABYR, PP14571, ARHGAP11A, PCDHA6, S100A4, NFE2L3, FMO4, CYP27B1
